Organism: Homo sapiens
Source: CM4AI KOLF21J CRISPRi Gene Perturbation Atlas, Harmonizome

Up-regulated genes (308):
BTNL9, TEX46, LPAR2, LPAR5, DRICH1, LIAT1, IL20RA, TNS4, C1orf87, MUC21, PRR20G, EFNB1, CCDC82, GJA4, CFAP45, FAM171A1, ARSH, ETNPPL, PRSS33, RAPGEF5, VMO1, FAM163A, GRWD1, SOST, TMEM132C,
TRPV5, DNMT3B, C2CD4D, ZNF473, DCP2, LOC122526780, PCDHA5, LEP, LMTK1, TRPM5, SFN, CPLX3, TEX35, BNIP5, DMP1, F2RL2, SPHK1, TMPRSS7, ASGR2, CTSF, TMEM39A, SHC3, FAHD1, KLHL3, ZNF436,
FBXO28, PVALEF, ADAM18, QRFP, RINT1, APOC2, PPP1R3D, RGPD4, SMAD7, LBX1, DMRTC1B, RBMXL2, ETV3L, VSTM1, C15orf62, RPL39L, PLET1, NALCN, NT5C1A, COL15A1, AGAP2, NANOS3, CST7, NOTO, C11orf91,
FAM110C, IFT20, JDP2, CTNNBL1, PJVK, ABCA9, GNB2, CTDNEP1, C22orf42, FFAR1, RGPD1, LIPH, SPMIP11, SYCP2, GZMM, CHDH, TTLL8, MYBPHL, CNR2, ZXDB, TONSL, C22orf31, NR1D1, FBXO33, PHACTR2,
ICAM4, PCDHA3, NPM2, MPP4, C1orf141, COL5A2, SLC16A11, GC, ABHD1, CLRN1, TAT, ANGPTL5, GPR83, SSRP1, NOD2, NR0B1, DAPL1, CDH12, APP, SMIM45, CACNG8, USP16, TIGD3, GCM1, ERI3,
GNB4, PRR4, WDFY4, PTAFR, AKR7A3, STAP1, PLA2G5, KRT17, ROBO3, S100B, UBA7, SLC8A3, PCDHGB4, PPP1R3G, HEATR9, OTP, TMC2, KLF1, GATA3, SLC38A8, SPRR2F, CRYGA, GH1, WDR64, RTN4RL1,
GRM1, ADGRV1, THEMIS, HCLS1, C8orf74, CERCAM, CENPN, NF1, ITGA8, IL15RA, SERTM2, FERRY3, PPP1R2B, AWAT1, EMC6, SYNGAP1, PTPRH, APOBEC3H, CYP20A1, HSD11B1, IL26, DDX43, CHMP7, BSND, GUCY2F,
SIAH3, NOTUM, SRCIN1, CFAP276, FUNDC1, NPAS4, ST6GALNAC5, SRD5A2, PTGIR, SMKR1, PTPN20, ASCL2, POLR2F, LY6K, ZNF467, KRT86, PDXDC1, TNFSF13, PAX6, LRRC8A, PCDHB6, CCNH, FPR1, DRD4, IL2RA,
ZC2HC1C, PGR, H2BC1, ZNF750, SYTL3, ATP4B, HNF1A, S100G, NPFF, LIF, SLC51B, PRSS36, OXT, CPSF4L, SMIM41, TMT1B, POU3F2, ATP8B4, B3GNT8, SNTN, HLA-DPA1, LILRB3, ALLC, SSTR1, CDH19,
SLC22A13, ZPLD1, KLF4, SMTNL1, LRIT3, NR1I3, RETREG3, SLC25A34, BBS9, DCAF4L1, PAPPA2, REN, GATA6, SMIM19, LIMS4, CCDC68, GLT6D1, ERFL, IMPG1, PBX2, ACKR1, TMEM150B, CERS3, WDR59, FOXP1,
GATA2, SLC5A3, PRM1, KCNJ5, IL2RB, FARP1, PANO1, MS4A6E, GGN, MAL, ZNF99, GCSAML, ANGPTL8, DEFB105A, SEPTIN14, BTLA, NEUROD4, PCDHB9, CD177, PLK1, PARP10, GFRA3, MYF5, XKRX, KIF27,
AZGP1, FAIM2, LOC112694756, MZT1, FCER1G, PCDHB3, TAS1R1, APBA1, VSIG10L, UGT2B10, DEFB131B, PIKFYVE, SPATA31C2, GALNT5, STEAP1B, KRT10, PPP1R27, LHFPL4, IL18R1, CATSPERD, ART1, GNLY, PCDHGA11, RRAD, HMGCLL1,
MRGPRX3, ACSF3, TRPS1, CORO1A, TMEM255A, DPF2, HPCAL1, UCHL1

Silenced gene: RNF130
